# Egr1 KO mouse GSE16974 sample 552

Organism: Mus musculus
Source: Enrichr library Gene Perturbations from GEO
Set type: genes differentially expressed after knockdown, knockout, mutation or overexpression of the named gene
Resource: http://www.ncbi.nlm.nih.gov/geo/

Up-regulated or higher (292):
2410006H16Rik, Acadm, Adnp, Akr1a1, Amd1, Anapc13, Anp32e, Apoe, Appl2, Arl3, Arxes1, Atp5f1a, Atp5f1c, Atp5f1d, Atp5f1e, Atp5mc3, Atp5mj, Atp5mk, Atp5pd, Atp5po, Atp6ap2, Atp6v1c1, Bbs5, BC023829, BC027072,
BC031181, BC034090, BC094435, Bnip3, C1qbp, Ca14, Cacna2d3, Cadm1, Calb2, Ccdc126, Cd81, Cdipt, Cggbp1, Chchd10, Chmp4b, Cirbp, Ckb, Clu, Cnga1, Cnih1, Cntd1, Col6a1, Col9a1, Coq7, Cox4i1,
Cox5b, Cox6a1, Cox6b1, Cox7a2, Coxfa4, Cplx3, Cpsf1, Cse1l, Cst3, Ctnnb1, Cyc1, Dbp, Rho, Ebpl, Eef1a1, Eef1e1, Egr1, Ei24, Eif1, Eif3c, Eif3f, Eif3g, Elp2, Eno1, Eno1b,
Extl2, Fau, Fbxw11, Fnta, Fscn1, Gars1, Gas5, Gcsh, Glmn, Glrx5, Gm10268, Gm10293, Gm10335, Gm10709, Gm11702, Gm12508, GM19420, Gm4792, Gm5526, Gm5805, Gm8225, Gnat2, Gnb5, Gng3, Gprasp1,
Gpx4, Grcc10, Grina, Gstm5, Guca1a, Guca1b, Guk1, Hacd3, Higd2a, Hk2, Hmgb3, Hmgn3, Hnrnpa0, Hnrnpdl, Hpcal1, Htra1, Ip6k2, Itm2c, Klc3, Klf9, Krt18, Lamp1, Lamtor1, Larp4b, Nrl,
Ldha, LOC100044627, LOC100503055, Lrrc8b, Mcfd2, Mff, Micos10, Mt2, Myl12b, Nae1, Ndufa5, Ndufa8, Ndufa9, Ndufb11, Ndufb3, Ndufb4c, Ndufb7, Ndufb9, Ndufc2, Ndufs2, Ndufs6, Ndufs7, Ndufv2, Ndufv3, Nefl,
Nfkbia, Nme2, Nsmce4a, Oaz1-ps, Opn1mw, Pabpn1, Parl, Pcbp3, Pcna, Pdcd5, Pdzph1, Pebp1, Pfkm, Phpt1, Pitpnm1, Plcxd2, Polr2b, Polr2g, Ppia, Ppm1b, Ppp2ca, Ppp2r1a, Prnp, Prpf19, Psma2,
Psmb3, Psmb4, Psmd14, Ptgds, Pttg1, Qdpr, Rab5a, Rbm3, Rbm7, Rbp1, Rbp3, Reep6, Rgr, Rhob, Rnf187, Sag, Romo1, Rp1l1, Rpl10, Rpl10a, Rpl11, Rpl12, Rpl15, Rpl17-ps10, Rpl17-ps9,
Rpl18, Rpl18a, Rpl22, Rpl23, Rpl24, Rpl27a, Rpl28, Rpl3, Rpl32, Rpl34, Rpl36, Rpl36a, Rpl37a, Rpl4, Rpl5, Rpl6, Rpl7a, Rpl9, Rplp0, Rplp1, Rplp2, Rps14, Rps15, Rps17, Rps2,
Rps27rt, Rps28, Rps3, Rps3a1, Rps4x, Rps5, Rps6-ps4, Rps7, Rps8, Rpsa, Rragc, Rtbdn, Rtraf, Rwdd4a, Saraf, Sdf2, Selenbp1, Selenop, Selenow, Slc12a5, Slc25a3, Slc2a1, Slc4a10, Snap47, Snhg8,
Snrnp27, Snrpb, Snrpd2, Snx17, Sqstm1, Srp54a, Ss18l2, Sucla2, Sumo2, Tab3, Tceal9, Me1, Tcp1, Tecr, Timm23, Tkt, Tlcd5, Tma7, Tmem165, Tmx2, Tprg1l, Trf, Trim28, Trmt112, Tsc22d1,
Ttr, Tuba1b, Tulp1, Ubb-ps, Uba52, Uckl1, Unc119, Uqcrb, Uqcrfs1, Usp2, Vdac2, Vsx2, Vti1b, Wdr11, Wdr17, Zfp593os, Zranb2

Down-regulated or lower (308):
Cdc50a, Septin4, Tra2a, Tspyl1, Scoc, Srsf1, Nefm, Mir124a-1hg, Septin7, Atp1a3, Tmbim6, Khdrbs3, Ccni, AW046287, Napb, Btg1, 3000002C10Rik, Hnrnph2, Slc24a3, Pcmtd2, Trim32, Neurod1, Cfl1, Tmem50b, Osbp2,
Hk1, Atp1b2, Mllt6, Hnrnpab, Vamp2, Hnrnpa2b1, Syt4, Ywhaz, AI503316, Tmsb10, Rlbp1, Cryaa, Rad21, Syp, Pde8b, Tle5, Sumo1, Ivns1abp, Mreg, Chtop, Kcnab2, Mtm1, Synj1, Mpp4, Tpi1,
Gjd2os, Aldoa, Rtn3, Gngt1, Elmod1, Tubb2a, Sik2, Cnot6, Gnb3, Rpgrip1, Rps25, Srsf5, Trim2, Ppp1ca, Pcbp1, Lgalsl, Aplp1, Elovl2, Cerk, Gpr37, Dmxl2, Otx2, Selenok, Ddx5, Hnrnph1,
Abhd3, Pcp4, Slc16a6, Atp5f1b, Eno2, Sgk1, Dstn, Calm1, Ran, Pdc, App, Vcp, Gm2710, Npepps, Cep290, Hsp90aa1, Mir124-2hg, H2bc4, Hsp90ab1, Gm12191, Pde6g, Elovl4, Ddx17, Hspa1b, Nrep,
Cadps, Naca, Canx, Rap1gds1, Chchd2, Uqcrc2, Cryba1, Nptn, Hmgn1, Dbi, LOC100503721, Xiap, Tmem237, Cpe, Tmem59l, Gm6788, Rps10, Abhd17b, Ybx3, Zbtb18, Gabarapl1, Snap25, Tppp, Lrit1, Got1,
Wsb1, Rps15a, Eif3i, GM3601, Hmgcs1, Pde6a, Basp1, Psip1, Csde1, Tob1, Clip3, Gm3150, Sncb, Actg1, Pfkp, Pabpc1, Ndrg3, Ndfip1, Hspa5, R3hdm2, Nlk, Ptges3, Rorb, Neurod4, Cct5,
H2az1, Pja2, Usp33, Fam53c, Cited2, Gnat1, Ro60, Malat1, Cds1, Gad1, Atp6v0c, Ptp4a3, Dmxl1, Vopp1, Atp5pb, 1810009A15Rik, Vbp1, Amer2, Psmd8, Pdxp, Dapl1, Ccdc24, Ppef2, Stk35, Zfp385a,
Taok3, Kif5b, Cacybp, Serinc1, Macroh2a1, Nr4a1, Mtch1, Slc4a7, Ube2e1, Marcks, Mak, Rps27a, Ago2, Zfp960, Hipk3, Klc1, A830039N20Rik, Ubxn2a, Ero1a, Rom1, Fbxl5, Hspa8, Hsp90b1, Sfpq, Ubl3,
Rpl37rt, Mab21l1, Opn1sw, Psmc4, Rps29, Gm4076, Gnao1, Lrit2, Ywhaq, Actb, Dnaja1, Hnrnpf, Rp1, Rcvrn, Ndufs5, Agtpbp1, Zfp365, Adipor1, Tob2, Rps24, Psmd6, Agpat3, Ybx1, Cdkn1b, Septin5,
Srrm2, Rufy3, Insm1, Nap1l1, Hbb-b1, H3f5, Tomm20, C1ql1, Oip5os1, Pea15a, Pcdhb9, Eef1a2, Cabp4, Gnai2, 2700079J08Rik, Arxes2, Kcne2, Pam16, Tlcd3b, Fbxo11, Atp6v0e2, Ccnl1, Ptma, Ywhag, Ywhae,
B230214O09Rik, Pcbp4, Hmgn2-ps1, Slc25a4, Klhl18, H3f3a, Kcnb1, Ctbp2, Atp1b1, Pdcl, Slc24a1, Thy1, Epm2aip1, Scd2, Frmpd2, Mgarp, Ppp1cb, Rab6a, Map1b, Slc17a7, Pla2g7, Ndufb6, Nedd4, Acsl3, Rgs9bp,
Mest, Oaz1, Slc25a23, Clcn3, Atp6v1a, Celf4, Crygb, Wbp2, Lpgat1, Calr, Rpl39-ps1, Eid1, Rpl13a, Sirt1, Crx, Rpl31-ps12, Impa1, Atp11a, Rab2a, Pgam1, Mdh1, Fbxl16, Rsrp1, Fam169a, Zfp536,
Matr3, Rpl14-ps1, Cnbp, Cdhr1, Crygs, Pkm, Synpr, Mlf2

Study: GSE16974
